Organism: Homo sapiens
Source: Enrichr library LINCS L1000 Chem Pert
Set type: genes differentially expressed after treatment with a drug or compound
Resource: https://clue.io/

Up-regulated or higher (46):
- ANKRD27 (ankyrin repeat domain 27)
- ANO1 (anoctamin 1)
- ANO2 (anoctamin 2)
- APAF1 (apoptotic peptidase activating factor 1)
- ARHGDIB (Rho GDP dissociation inhibitor beta)
- ASB1 (ankyrin repeat and SOCS box containing 1)
- ATG9A (autophagy related 9A)
- C2CD2 (C2 calcium dependent domain containing 2)
- CALM1 (calmodulin 1)
- CCHCR1 (coiled-coil alpha-helical rod protein 1)
- CCND2 (cyclin D2)
- CD47 (CD47 molecule)
- CD84 (CD84 molecule)
- CDKL5 (cyclin dependent kinase like 5)
- CENPA (centromere protein A)
- CHIC2 (cysteine rich hydrophobic domain 2)
- CIC (capicua transcriptional repressor)
- CLDN9 (claudin 9)
- COL5A1 (collagen type V alpha 1 chain)
- CREB3L1 (cAMP responsive element binding protein 3 like 1)
- CYP2D6 (cytochrome P450 family 2 subfamily D member 6 (gene/pseudogene))
- DAXX (death domain associated protein)
- DECR2 (2,4-dienoyl-CoA reductase 2)
- DEGS1 (delta 4-desaturase, sphingolipid 1)
- EIF4G1 (eukaryotic translation initiation factor 4 gamma 1)
- ELMO1 (engulfment and cell motility 1)
- FGF18 (fibroblast growth factor 18)
- FRMPD4 (FERM and PDZ domain containing 4)
- GPR25 (G protein-coupled receptor 25)
- GTF2A1 (general transcription factor IIA subunit 1)
- HROB (homologous recombination factor with OB-fold)
- IDUA (alpha-L-iduronidase)
- IL16 (interleukin 16)
- LAGE3 (L antigen family member 3)
- LYRM1 (LYR motif containing 1)
- MEAK7 (MTOR associated protein MEAK7)
- NPM1 (nucleophosmin 1)
- NRG1 (neuregulin 1)
- OXCT1 (3-oxoacid CoA-transferase 1)
- PIK3R3 (phosphoinositide-3-kinase regulatory subunit 3)
- PLP2 (proteolipid protein 2)
- PRX (periaxin)
- PSME2 (proteasome activator subunit 2)
- STAT5B (signal transducer and activator of transcription 5B)
- TIMM17B (translocase of inner mitochondrial membrane 17B)
- ZC2HC1C (zinc finger C2HC-type containing 1C)

Down-regulated or lower (21):
- ZNF862 (zinc finger protein 862)
- HNRNPL (heterogeneous nuclear ribonucleoprotein L)
- CEP85 (centrosomal protein 85)
- C6orf62 (chromosome 6 open reading frame 62)
- ASAP3 (ArfGAP with SH3 domain, ankyrin repeat and PH domain 3)
- ADGRB1 (adhesion G protein-coupled receptor B1)
- CYP1A2 (cytochrome P450 family 1 subfamily A member 2)
- ANXA11 (annexin A11)
- NIPSNAP1 (nipsnap homolog 1)
- TCF12 (transcription factor 12)
- CASP2 (caspase 2)
- BTD (biotinidase)
- YRDC (yrdC N6-threonylcarbamoyltransferase domain containing)
- NOTCH1 (notch receptor 1)
- ZNF148 (zinc finger protein 148)
- DECR1 (2,4-dienoyl-CoA reductase 1)
- GNG5 (G protein subunit gamma 5)
- KRT31 (keratin 31)
- GABRQ (gamma-aminobutyric acid type A receptor subunit theta)
- BAHD1 (bromo adjacent homology domain containing 1)
- TAF6 (TATA-box binding protein associated factor 6)

Set: CPC009 VCAP 24H-BRD-K65242613-10.0
